# CPC019 A549 24H-BRD-A54077041-10.0

Organism: Homo sapiens
Source: Enrichr library LINCS L1000 Chem Pert
Set type: genes differentially expressed after treatment with a drug or compound
Resource: https://clue.io/

Up-regulated or higher (84):
ADGRE5, AIMP1, AKAP13, ALDH9A1, ALDOA, BAG3, BNIP3, BRD3OS, C2CD5, CCL2, CDC14A, CDH3, CHP2, CLEC1B, CLU, COPS7B, CXCR5, CYP2W1, DBI, DCAF11, DTX2, EFCAB14, GAPDH, HTR3A, HTR5A,
HUNK, HUS1, IGHM, IGHMBP2, IL12A, IL16, IL22RA1, INTS9, ITPR1, KAT8, KCNMA1, KIAA0509, KLHL20, KNG1, KRT31, LIN7A, LMX1B, MAGI1, MAP2K2, MAP7, MARS1, MEIS3P1, MLEC, MPZL1, MSX1,
MT1G, MTMR7, NAV2, NBR1, NCAPD2, NCR1, NCR3, NEU2, NPAS1, NPM1, NPRL3, NR0B1, NR0B2, NR2E3, NR4A2, NTRK2, OASL, PCNA, PHKA1, POLR2I, PPCDC, PREPL, PRR14, PTMA, RGS9,
SOS2, STK38, SYNRG, TAF6, TBC1D1, TM4SF1, XBP1, ZKSCAN5, ZNF329

Down-regulated or lower (37):
- ABHD2 (abhydrolase domain containing 2, acylglycerol lipase)
- ABHD5 (abhydrolase domain containing 5, lysophosphatidic acid acyltransferase)
- ACO2 (aconitase 2)
- ADCY2 (adenylate cyclase 2)
- AMDHD2 (amidohydrolase domain containing 2)
- ANK2 (ankyrin 2)
- APBB2 (amyloid beta precursor protein binding family B member 2)
- ARHGAP25 (Rho GTPase activating protein 25)
- ATF4 (activating transcription factor 4)
- ATXN7L1 (ataxin 7 like 1)
- BABAM2 (BRISC and BRCA1 A complex member 2)
- C6orf62 (chromosome 6 open reading frame 62)
- C9 (complement C9)
- CAPN1 (calpain 1)
- CIB2 (calcium and integrin binding family member 2)
- COL8A1 (collagen type VIII alpha 1 chain)
- CRB1 (crumbs cell polarity complex component 1)
- DCTN5 (dynactin subunit 5)
- DHRS2 (dehydrogenase/reductase 2)
- DIAPH2-AS1 (DIAPH2 antisense RNA 1)
- EHD1 (EH domain containing 1)
- EHMT1 (euchromatic histone lysine methyltransferase 1)
- ESRP2 (epithelial splicing regulatory protein 2)
- FAM120A (family with sequence similarity 120 member A)
- FMO2 (flavin containing dimethylaniline monoxygenase 2)
- GABRA4 (gamma-aminobutyric acid type A receptor subunit alpha4)
- GPATCH8 (G-patch domain containing 8)
- HADHB (hydroxyacyl-CoA dehydrogenase trifunctional multienzyme complex subunit beta)
- IGF2BP2 (insulin like growth factor 2 mRNA binding protein 2)
- ILK (integrin linked kinase)
- LINC00574 (long independently transcribed non-coding RNA 574)
- MELK (maternal embryonic leucine zipper kinase)
- PTPRK (protein tyrosine phosphatase receptor type K)
- RPP38 (ribonuclease P/MRP subunit p38)
- TBC1D31 (TBC1 domain family member 31)
- TOP2A (DNA topoisomerase II alpha)
- ZNF91 (zinc finger protein 91)
